Organism: Homo sapiens
Source: Enrichr library Gene Perturbations from GEO
Set type: genes differentially expressed after knockdown, knockout, mutation or overexpression of the named gene
Resource: http://www.ncbi.nlm.nih.gov/geo/

Up-regulated or higher (344):
AARS1, ACOT13, ACTG1, ACTR3, ACYP1, ADAM10, ADAM9, ADI1, AHSA1, ALDOA, ANTXR1, ANXA1, ANXA2, ANXA2P2, ANXA3, ANXA7, AP3S1, ARF4, ARPC5L, ASNS, ATF4, ATP1B1, ATP5F1B, ATP5MG, ATP5MJ,
ATP5MK, ATP6V1D, ATP6V1E1, ATP6V1G1, ATRAID, BAG3, BCAP31, BIRC2, BRI3BP, BSG, BST2, BTBD1, BZW2, C19orf33, C1D, C4BPB, CACYBP, CALM2, CAPN2, CAV1, CBFB, CCN1, CCN2, CCND3, CCT2,
CCT3, CCT4, CCT6A, CCT7, CCT8, CD59, CDK6, CERS2, CFL1, CHAC2, CHCHD2, CLTC, CMC2, CNBP, CNIH1, COTL1, COX6A1, COXFA4, CRIM1, CSE1L, CTNNAL1, CUTA, DANCR, DDX21, DDX47,
DHX15, DNAJA1, DNAJB1, DNTTIP2, DYNC1LI2, DYNLL1, EBAG9, EBNA1BP2, EDF1, EFEMP1, EIF1, EIF2S2, EIF3E, EIF3J, EIF4G2, EMC6, ENO1, ENOPH1, EPDR1, EPRS1, EXOSC8, FAM217B, FEZ2, FHL2, FOSL1,
FSTL1, FXYD5, FYTTD1, GARS1, GBE1, GDA, GDI1, GHITM, GLA, GLO1, GMNN, GNG11, GPI, GPRC5A, GPX1, GRAMD1B, H2AC19, H2BC12, H2BC12L, H3-3B, H3P6, HENMT1, HIKESHI, HINT1, HPRT1,
HS6ST2, HSP90AB1, HSPA13, HSPA1A, HSPA1B, HSPA5, HSPA8, HSPD1, HSPE1, HSPH1, IARS1, IFRD1, IGF2BP3, IGFBP3, IPO7, IRAK1, ISCA1, ISCU, ITGAV, JTB, KARS1, KPNA2, KRT18, LAPTM4B, LASP1,
LDHB, LGALS1, LIMCH1, LOC100129361, LOC100505584, LRRC59, LY6K, MAGEA3, MANF, MARS1, ME1, MESD, MET, METTL23, MFAP5, MGAT2, MGST1, MIR4435-2HG, MLLT11, MMADHC, MORC2, MORF4L2, MRFAP1, MRPL14, MRPL15,
MRPL17, MRPL18, MRPL36, MRPL42, MRPS30, MSN, MT1E, MT1F, MT1H, MT1HL1, MT1X, MT2A, MTHFD2, MYL12A, MYL12B, MYOF, NAE1, NARS1, NCOA4, NDUFB1, NDUFB5, NDUFS5, NGRN, NNMT, NOLC1,
NTN4, NUP37, OAZ1, PABPC1, PABPC3, PAK2, PAM, PAPSS2, PARK7, PCBD1, PFKM, PFKP, PFN1, PFN2, PGAM1, PHGDH, PIGP, PLOD3, PLP2, PNP, PNRC2, PPIB, PPIF, PPP1CC, PRC1,
PRDX1, PRDX6, PSAT1, PSMA1, PSMA4, PSMA6, PSMB1, PSMB3, PSMB4, PSMB7, PSMC2, PSMC6, PSMD10, PSMD14, PSMD7, PTRH2, PTTG1IP, PUDP, RAB10, RAP1B, RHOA, RND3, RNF4, ROMO1, RPL13AP6,
RPL21, RPL30, RPL32, RPL35, RPL36AL, RPN2, RPS21, RPS26, RPS27A, RPS3A, RPS5, RPS6, RRM2, RSL24D1, RSPO3, RTN4, RUMY4, RUVBL1, S100A10, S100A11, S100P, SBDS, SCHIP1, SDC2, SDCBP,
SELENOS, SEPTIN10, SETD7, SF3B5, SFN, SH3BGRL3, SHC1, SHMT2, SLC25A5, SLC27A2, SLC35A5, SLC38A1, SLC38A2, SLC3A2, SLC7A5, SNAPIN, SNHG19, SNRPD2, SNX3, SOD1, SPCS1, SPCS2P4, SPDL1, SRGN, SRP14,
SRXN1, SSR2, STARD7, STIP1, TALDO1, TARS1, TAX1BP3, TBCA, TDP2, TGOLN2, TIPARP, TMA7, TMBIM6, TMEM106C, TMEM123, TMEM47, TMSB10, TMSB4X, TMX2, TNFRSF12A, TOMM20, TOMM5, TOMM6, TOMM7, TPD52,
TPT1, TRMT112, TUBA4A, TXN, TXNDC5, UBA52, UBC, UBE2S, UQCRH, USP1, WARS1, WNT5A, XPOT, YARS1, YBX1, YWHAB, YWHAG, YWHAQ, YWHAZ

Down-regulated or lower (256):
ACAT2, ACTB, ACTN4, ADSL, AKR1C1, ALDH9A1, ALDOC, ALYREF, ANAPC15, ANP32B, AP1S1, APOBEC3B, ARF3, ARMCX6, ASF1B, ATIC, ATP1B3, ATP5MC2, ATP6V0C, BABAM1, BEX3, CALR, CAPZA1, CASP9, CCN5,
CCNC, CD83, CDC25B, CDK2, CDK2AP1, CDK4, CENPA, CGA, CHCHD10, CKB, COMMD6, COPE, COPRS, COX7C, CRELD2, CRIP1, CS, CTSL, CYP51A1, DBI, DCAF6, DCPS, DDB1, DHCR24, DMAP1,
DROSHA, DYNC2I2, ECH1, ECI2, EEF1A1, EEF1A2, EEF1D, EIF2S3, EIF3D, EIF3G, EIF4A3, EIF4B, EIF4G1, EPHX1, FDFT1, FDPS, FOLR1, FTH1, FTH1P5, FTL, FTO, G6PD, GABARAP, GAPDH, GLB1L2,
GSPT1, GSTP1, H1-0, H1-10, H19, H4C3, HDGF, HLA-C, HLTF, HMGA1, HMGB1, HMGCS1, HMGN1, HMGN2, HMGN3, HMOX1, HNRNPA3, HNRNPC, HSD17B10, HSP90AA1, HSPB1, IARS2, ID1, IFI30, IRF2BPL,
KIF20A, KRT17, LDHA, LIG1, LOC100505937, LPCAT1, LTA4H, MCM3, MCUR1, MEST, MFF, MIR1244-3, MLF2, MPST, MRPL48, MRPS21, MRPS24, MT-ATP6, MT-CO1, MT-CO2, MT-ND2, MT-ND3, MT-ND4, MYBL2, MYL6B,
NAP1L1, NDUFA1, NDUFS3, NELFE, NME1, NMU, NONO, NOP53, NPC2, NPM1, NPR3, NQO1, NUCLEOLIN, NUTF2, OLFML2A, OPN3, PAFAH1B3, PDLIM1, PEF1, PET100, PGRMC1, PIH1D1, PIR, PLAC8, PLIN3,
PLK1, POLD1, POR, PPDPF, PPIA, PPM1G, PRDX5, PRKCSH, PRPS1, PRSS21, PSME2, PSMG2, PTMA, PTMAP5, PTP4A1, PTP4A2, PUF60, QARS, RAB13, RAB5IF, RABAC1, RAD21, RAN, RGS2, RHOB,
RNASEH2A, RPL11, RPL12, RPL13, RPL13A, RPL23A, RPL27A, RPL3, RPL31, RPL34, RPL36A, RPL37, RPL41, RPL5, RPL8, RPL9, RPLP1, RPS13, RPS15A, RPS18, RPS23, RPS27, RPS3, RPS4X, RPS7,
RTL8C, SAC3D1, SCD, SDHA, SDHAP1, SEC13, SEM1, SETP4, SGK1, SLC16A6, SLC25A1, SLC25A3, SLC25A39, SLC48A1, SMS, SNRNP27, SNRPA, SNRPB, SNRPF, SPINK5, SPOCK1, SPTLC1, SQLE, SRD5A1, SRSF9,
SSRP1, STK26, SYAP1, TAGLN2, TCEAL4, TCEAL9, TFRC, TKT, TMEM147, TMEM14A, TMEM14B, TMEM250, TMX1, TOP1, TRIM16, TRIM28, TSPAN13, TST, TUBA1B, TUBA1C, TUBB6, TYMS, UFD1, UNG, UQCRB,
UQCRC1, VDAC2, WBP11, WFDC1, YIF1A, ZNG1A

Gene list: CDK8 knockdown human GSE32108 sample 1926
Study: GSE32108
